# LJP009 HA1E 24H-sunitinib-1.11

Organism: Homo sapiens
Source: Enrichr library LINCS L1000 Chem Pert
Set type: genes differentially expressed after treatment with a drug or compound
Resource: https://clue.io/

Up-regulated or higher (39):
- AADAC (arylacetamide deacetylase)
- CAST (calpastatin)
- CD163 (CD163 molecule)
- CHN1 (chimerin 1)
- CXCL8 (C-X-C motif chemokine ligand 8)
- DUSP6 (dual specificity phosphatase 6)
- FOSL1 (FOS like 1, AP-1 transcription factor subunit)
- GBP1 (guanylate binding protein 1)
- GBP2 (guanylate binding protein 2)
- H1-2 (H1.2 linker histone, cluster member)
- H2AC6 (H2A clustered histone 6)
- H2BC12 (H2B clustered histone 12)
- H2BC12L (H2B clustered histone 12 like)
- H2BC5 (H2B clustered histone 5)
- H2BC6 (H2B clustered histone 6)
- H2BC7 (H2B clustered histone 7)
- H2BC9 (H2B clustered histone 9)
- H3C10 (H3 clustered histone 10)
- HSD17B2 (hydroxysteroid 17-beta dehydrogenase 2)
- IDO1 (indoleamine 2,3-dioxygenase 1)
- IFRD2 (interferon related developmental regulator 2)
- IRF8 (interferon regulatory factor 8)
- LGALS4 (galectin 4)
- MMP19 (matrix metallopeptidase 19)
- NELL2 (neural EGFL like 2)
- NPTX2 (neuronal pentraxin 2)
- NT5E (5'-nucleotidase ecto)
- PECR (peroxisomal trans-2-enoyl-CoA reductase)
- PHLDA1 (pleckstrin homology like domain family A member 1)
- SDC2 (syndecan 2)
- SLC1A1 (solute carrier family 1 member 1)
- SLC20A1 (solute carrier family 20 member 1)
- SLC2A5 (solute carrier family 2 member 5)
- TCL1A (TCL1 family AKT coactivator A)
- TDO2 (tryptophan 2,3-dioxygenase)
- TGM2 (transglutaminase 2)
- TM4SF4 (transmembrane 4 L six family member 4)
- TPD52 (tumor protein D52)
- VSIG4 (V-set and immunoglobulin domain containing 4)

Down-regulated or lower (40):
ADAMTS1, ARMCX1, CAPN3, CD24, CDKN1C, CITED2, COXFA4L2, CXCL12, ENPP2, EPHX1, FADS1, FIS1, FOS, HLA-DQA1, HMGCS1, IDI1, ITM2A, KCNJ2, KIT, KLK5, KRT14, KRT6B, LTF, MAB21L1, MGP,
MSMO1, MYH11, NFIB, OPN3, OSBPL1A, PTGER4, RBP1, RGS5, SLC47A1, SPRR1A, SQLE, UBE2A, UBE2C, UCHL1, WFDC2
